Organism: Homo sapiens
Source: Harmonizome dataset NIBR DRUG-seq U2OS MoA Box Gene Expression Profiles
Set type: drug perturbation
Association: gene-drug perturbation associations by differential expression of gene following drug perturbation
Measurement: gene expression by RNA-seq

Increased expression (1):
SNU13

Gene list: BF-03-RM76_0.01uM
Dose=0.01uM, N-[4-[(4-ethylpiperazin-1-yl)methyl]-3-(trifluoromethyl)phenyl]-4-methyl-3-[[methyl(7H-pyrrolo[2,3-d]pyrimidin-4-yl)carbamoyl]amino]benzamide, Angiogenesis Inhibitors;Bcr-Abl Kinase Inhibitors;Inhibitors of Signal Transduction Pathways;Flt3 (FLK2/STK1) Inhibitors;FGFR3 Inhibitors targeting ABL1, BCR, FGFR3, FLT3, ABL2 (Novartis, 16085322)
Link: https://pubchem.ncbi.nlm.nih.gov/compound/16085322
